KO-143
Homo sapiens, Enrichr library LINCS L1000 Chem Pert Consensus Sigs

Set type: genes differentially expressed after treatment with a drug or compound
Resource: https://maayanlab.cloud/sigcom-lincs/#/Download

Up-regulated or higher (232):
CCNI, FLOT1, ZNF277, PDIA4, UGT2B17, PSAT1, SNAPC5, MYOF, MBNL2, ITGA6, POU2AF1, NDUFAF3, SORBS2, BLNK, TFF1, EIF4EBP1, ARHGAP29, SLC27A6, S100A8, RSL24D1, SLC38A1, PER1, SPINT2, PDIA6, NFIL3,
CLDN7, SERPINA1, VEGFA, CCPG1, ALDH1A1, MID1IP1, ASS1, ICAM2, LUM, WDR41, DNAJB9, S100P, CLIC3, ANP32B, COG5, PIEZO1, GCLM, AKR1C3, HSPA5, TRIM16, NCK1, PDGFRA, THBS1, HMGN4, TIMM9,
CBX6, SLC7A1, TSC22D3, GFPT1, MTHFD2, CAP2, ANXA3, TRIB3, KRT15, PSPH, LCN2, WNT5A, RGCC, GABRP, HMGB2, CAPN6, TNFRSF17, SLC7A5, SHMT2, LMO4, GADD45A, TES, NUPR1, CEBPG, RAD23B,
NFE2L1, ENOPH1, RCAN1, NUDT3, BCR, PENK, HERPUD1, GDF15, EEF1A2, RPL10, CDK14, LONP1, LARP6, SORT1, PAWR, CD55, CHAC1, RNF41, ALDOB, PAPSS1, PTX3, HAX1, CYP1B1, PREPL, GTPBP2,
ZSCAN18, CBS, KCNG1, DDIT4, AP1AR, SLC3A2, SLC7A7, ALOX5, TRAM1, FLNB, DHCR7, PHGDH, SLC38A2, NNMT, DDR2, HSPA13, SLC1A5, UPP1, SLC7A11, KRT18, STMN2, TOM1L1, LTF, LGALS2, RAP1GDS1,
VTCN1, TMEM267, ARG2, PLAC8, P2RX4, DDIT3, RPS6KA2, GOT1, AREG, FKBP11, SCRG1, ADD3, EIF5, HMOX1, ZCCHC8, EFEMP1, LGR5, SERP1, HSP90B1, MZB1, PSG5, PLAAT3, PEG10, HDDC2, FHL2,
PSIP1, PKP4, ARHGEF2, CHMP4A, MPO, IGFBP1, AMOTL2, DNAJC10, CCNB1IP1, CHST15, PYCR1, RPRD1A, PGD, CEBPB, ACP1, LTA4H, S100A14, EIF2S2, METTL5, JCHAIN, MRPS10, INHBE, EHBP1, SLC3A1, MGP,
KYAT3, NIT1, CDC42EP3, ZFAND1, EMP1, NFE2L2, TPD52L1, FYN, SEL1L, DEPTOR, KRCC1, IFRD1, PRNP, MOCOS, CTH, GRB10, STC2, TMEM268, TMPRSS3, PCK2, ECI1, PLCB1, PHLDA1, TCEA1, OLFM4,
PPIB, TTLL1, NQO2, XBP1, KRT19, ASNS, LRRC8D, CEMIP, HMGCR, CLDN4, GRIA2, TOP2A, DUS4L, WIPI1, HYOU1, EREG, SLC1A4, CLIC4, RMND1, EDEM1, ATF4, RIOX2, ZNF451, ANXA1, MYC,
CANX, SEL1L3, OGT, TNFRSF11B, CSTA, XPOT, IGFBP2

Down-regulated or lower (247):
RNASE1, PAEP, PFKFB3, PPP2R1B, SYNPO, LPCAT1, SAP18, SPRY2, IP6K2, PTGER4, ZNF143, BCL6, CAVIN1, MAF, NDRG1, TNFAIP3, SFPQ, AQP3, TRIM29, INAVA, MX2, NR4A3, CSRP2, CCL5, NAT1,
IGF1, CCL4, PBX3, COX7B, SFTPA2, LPAR6, AQP1, IFI27, CH25H, SETBP1, LRP4, PNP, BMP2, GPNMB, HSPA1A, CDC25A, ASAH1, CXCL14, EFNB2, HSPA8, CD9, TENT5A, FOSB, MID1, DPYSL3,
CTSC, EDNRB, PRPS2, HOPX, NUP58, LIF, FABP5, ALDOC, EGLN3, SFN, ACTG2, APOD, F13A1, HSPA6, LIMS1, C1QTNF3, BAG3, CHCHD7, IL13RA2, PSPC1, RNF167, PANX1, SFTPC, TSKU, HELLS,
KRT17, CXCL13, BTG2, SLC6A8, IGSF3, SORBS1, GLA, BCHE, PTGS2, C2CD2, NR4A1, MEIS2, MSMB, COL4A6, CCND1, SP110, PIGG, CCL8, IL33, GOLM1, PUDP, TGFBR3, JUNB, S100A2, BTG3,
EGR1, NR4A2, TUBB4B, FABP4, TGM2, ASB9, NARF, ABHD2, HPGD, DPT, BAZ1A, JUN, P4HA1, PDPN, TMEM100, PPIF, MMP10, RBP4, NXF1, KDM3A, ADGRA3, IKZF1, HSPH1, SHROOM2, KRT1,
GUCY1A1, SEC61G, COX16, AK4, TUBB3, RGS2, ZNF267, ZNF395, PCOLCE2, POMP, SMS, NUAK1, TMEM164, MAGEA6, KRT14, HSPB8, BHLHE40, THBS4, IL6R, SEC24A, EGLN1, LAPTM4B, ZCCHC2, SPAG6, IL11,
LPL, CGA, LBH, BNIP3L, DNAJA1, ADM, LYPD1, CCL2, ANOS1, HOXD1, ANKRD10, FOS, SKP1, TUBA4A, NSG1, APOL1, TUBB2A, KLF10, F2RL1, HIC2, PLOD2, PTHLH, MTUS1, PFKP, ICAM3,
YTHDF3, SPINK1, TUBB6, DEGS1, ZNF432, EGR2, AKAP8, CTSV, TCEAL9, DYNLL1, CLEC2B, STK10, DUSP3, BST2, HMGCS1, TYRP1, GYS1, ABHD3, EFCAB14, CEMIP2, STC1, MCM4, MFHAS1, IFIT3, SERPINF1,
TNFSF10, JMJD6, SRRT, BNIP3, SDCBP, FILIP1L, KLK11, EGR3, SOX4, COL7A1, RNMT, PDZD2, ATP6V1D, MAP3K8, MMD, CBR3, CD83, ENO2, SELENOP, TMEM45A, COQ10B, FASTKD5, ISG15, PDGFA, CXCL8,
ZBTB1, NDNF, DLK1, NFKBIA, FAM162A, PLTP, HSPA2, TKTL1, KRT2, MAGEA3, CASP7, SNTB2, PRDX1, PLA2G2A, RNF144A, NKX3-1, AR, SPON1, GEM, DSC1, RGS17, PIP
